Set: Cilostazol_CHP-212
Species: Homo sapiens
Database: Harmonizome dataset Tahoe Therapeutics Tahoe 100M Perturbation Atlas
Description: Cilostazol perturbation in CHP-212 cell line (Tahoe Therapeutics)
Set type: drug perturbation
Association: gene-drug perturbation associations by differential expression of gene following drug perturbation
Measurement: gene expression by RNA-seq

Increased expression (100):
- LPIN1 (lipin 1)
- RPL23 (ribosomal protein L23)
- PTMA (prothymosin alpha)
- RPS6 (ribosomal protein S6)
- HSP90AA1 (heat shock protein 90 alpha family class A member 1)
- VEGFA (vascular endothelial growth factor A)
- EEF2 (eukaryotic translation elongation factor 2)
- IGF2 (insulin like growth factor 2)
- GAPDH (glyceraldehyde-3-phosphate dehydrogenase)
- ACTG1 (actin gamma 1)
- RPS12 (ribosomal protein S12)
- RPLP1 (ribosomal protein lateral stalk subunit P1)
- HSP90AB1 (heat shock protein 90 alpha family class B member 1)
- MATR3 (matrin 3)
- RPL38 (ribosomal protein L38)
- EEF1A1 (eukaryotic translation elongation factor 1 alpha 1)
- SET (SET nuclear proto-oncogene)
- ZMIZ1 (zinc finger MIZ-type containing 1)
- RPS3 (ribosomal protein S3)
- HNRNPA2B1 (heterogeneous nuclear ribonucleoprotein A2/B1)
- DDX5 (DEAD-box helicase 5)
- LUC7L3 (LUC7 like 3 pre-mRNA splicing factor)
- TBX2 (T-box transcription factor 2)
- RNF213 (ring finger protein 213)
- TRIB2 (tribbles pseudokinase 2)
- RPL19 (ribosomal protein L19)
- RPS19 (ribosomal protein S19)
- EIF3A (eukaryotic translation initiation factor 3 subunit A)
- RPL37A (ribosomal protein L37a)
- DDIT4 (DNA damage inducible transcript 4)
- RPL26 (ribosomal protein L26)
- HSPA8 (heat shock protein family A (Hsp70) member 8)
- CSDE1 (cold shock domain containing E1)
- FAM13A (family with sequence similarity 13 member A)
- MYCN (MYCN proto-oncogene, bHLH transcription factor)
- B2M (beta-2-microglobulin)
- RPL36 (ribosomal protein L36)
- RPS29 (ribosomal protein S29)
- NAMPT (nicotinamide phosphoribosyltransferase)
- RPL27 (ribosomal protein L27)
- TRIO (trio Rho guanine nucleotide exchange factor)
- RPL34 (ribosomal protein L34)
- RPS17 (ribosomal protein S17)
- HNRNPH1 (heterogeneous nuclear ribonucleoprotein H1)
- SQSTM1 (sequestosome 1)
- TMSB10 (thymosin beta 10)
- RPS27A (ribosomal protein S27a)
- RPL11 (ribosomal protein L11)
- HIF1A (hypoxia inducible factor 1 subunit alpha)
- MEIS2 (Meis homeobox 2)
- RPS27 (ribosomal protein S27)
- PRRC2C (proline rich coiled-coil 2C)
- SPARC (secreted protein acidic and cysteine rich)
- RPS2 (ribosomal protein S2)
- WAC (WW domain containing adaptor with coiled-coil)
- RPS21 (ribosomal protein S21)
- TPT1 (tumor protein, translationally-controlled 1)
- PNN (pinin, desmosome associated protein)
- POTEF (POTE ankyrin domain family member F)
- H3-3B (H3.3 histone B)
- RAD23B (RAD23 nucleotide excision repair protein B)
- NME2 (NME/NM23 nucleoside diphosphate kinase 2)
- RPL35A (ribosomal protein L35a)
- FTL (ferritin light chain)
- HNRNPU (heterogeneous nuclear ribonucleoprotein U)
- EEF1G (eukaryotic translation elongation factor 1 gamma)
- RPS5 (ribosomal protein S5)
- RPL17-C18orf32 (RPL17-C18orf32 readthrough)
- RPS10 (ribosomal protein S10)
- MAP3K1 (mitogen-activated protein kinase kinase kinase 1)
- DNAJC5 (DnaJ heat shock protein family (Hsp40) member C5)
- RPL7 (ribosomal protein L7)
- RACK1 (receptor for activated C kinase 1)
- RPL9 (ribosomal protein L9)
- RPL7A (ribosomal protein L7a)
- RPL28 (ribosomal protein L28)
- DDX1 (DEAD-box helicase 1)
- COL1A1 (collagen type I alpha 1 chain)
- SLC16A3 (solute carrier family 16 member 3)
- NACA (nascent polypeptide associated complex subunit alpha)
- FOXO3 (forkhead box O3)
- SRRM2 (serine/arginine repetitive matrix 2)
- LMNA (lamin A/C)
- MYH9 (myosin heavy chain 9)
- CALM2 (calmodulin 2)
- WDR43 (WD repeat domain 43)
- MDK (midkine)
- STAT1 (signal transducer and activator of transcription 1)
- GATA3 (GATA binding protein 3)
- HAS2 (hyaluronan synthase 2)
- S100A9 (S100 calcium binding protein A9)
- RPS15 (ribosomal protein S15)
- RPL32 (ribosomal protein L32)
- RPL12 (ribosomal protein L12)
- RPLP0 (ribosomal protein lateral stalk subunit P0)
- DSCAM (DS cell adhesion molecule)
- ADAR (adenosine deaminase RNA specific)
- ZC3H13 (zinc finger CCCH-type containing 13)
- RPS23 (ribosomal protein S23)
- SMARCE1 (SWI/SNF related BAF chromatin remodeling complex subunit E1)

Decreased expression (100):
NRG1, AKAP12, LIMCH1, GULP1, ZBTB20, GDF15, NALF1, LINGO2, CEMIP, SYT1, GPC5, STC1, TANC2, MAML2, COL4A5, B3GALT1, REV3L, SOS1, PHLDA1, VCL, PLAT, AHR, EXT1, EXOC4, BPTF,
SEC31A, PALM2AKAP2, ZNF804A, PLEKHA5, MACF1, DLG1, CPED1, P4HB, THSD4, ITPRID2, SLC25A37, BICD1, MCL1, BCAT1, BAZ2B, COPA, HMGA2, NBEA, SCN9A, PSD3, HSPA5, KDM5B, NCAM2, CACNA2D1, STXBP5,
ATRNL1, ANGPT1, CDH13, KCNIP4, PTPRM, MDGA2, NFAT5, USP34, SLC38A2, MEF2A, PRKCA, CADM2, ZCCHC7, MBTD1, EPAS1, LPP, ERRFI1, PLCB1, DIAPH2, DPH6, MTHFD1L, PTPRD, STARD4, LRFN5, BMPR2,
VMP1, IGFBP3, NUFIP2, ADAMTS1, HSP90B1, AKAP13, MAP1B, PACS1, AFF3, ZNF638, ATM, ITGA2, FNIP1, RBMS3, TMTC2, ITGA1, ASCC3, NCOA7, RPTOR, RPS6KC1, KDM2A, SETD5, SRP54, ZNF609, HERC4
